Gene set: Doxorubicin (hydrochloride)_HT-29
Species: Homo sapiens
Database: Harmonizome dataset Tahoe Therapeutics Tahoe 100M Perturbation Atlas
Description: Doxorubicin (hydrochloride) perturbation in HT-29 cell line (Tahoe Therapeutics)
Set type: drug perturbation
Association: gene-drug perturbation associations by differential expression of gene following drug perturbation
Measurement: gene expression by RNA-seq

Increased expression (100):
EXT1 POLR2A TAF15 ASAP1 ADARB1 APLP2 ATAD2 KDM6A PIK3C2A ABTB2 TEAD1 ARL15 HELZ CEMIP2 BCAS3 OGA TOP1 WNK1 ZSWIM6 IMMP2L ARL6IP1 SRPK2 LNX2 INTS6 TSC22D2
GLS2 PRKCA ARID4B HSPH1 KDM2A SLC9A1 RABGEF1 UBAP2 FBXO32 PCBP2 NUFIP2 GPHN MAGI3 ARIH1 ANKRD12 EIF4G2 HIVEP2 KLHL29 AHCYL2 BMPR2 MKLN1 EZH2 LCORL SAMD4A PIK3R3
PHF20L1 UBR3 PBX3 HERC1 ZMYM2 ASH1L ARID1B BBX PSPC1 FANCI MICU1 ADAM10 BRD2 KIF1B FBXL20 HELLS NUP58 IPO7 STAT1 SMCHD1 NPTN CENPP ATOSA ANKRD17 HERC4
SENP5 USP47 NEK7 TAF3 HOXA3 ZNF638 HSPA8 EEF2 FBXW7 CNNM2 SLC5A3 ZC3HAV1 MAD1L1 GAPDH AMBRA1 SSBP2 DIAPH3 GRHL2 PPP1R12B VCL TBC1D4 MED13 ELP4 IFRD1 NHSL1

Decreased expression (100):
- CD55 (CD55 molecule (Cromer blood group))
- ANXA2 (annexin A2)
- LMO7 (LIM domain 7)
- CYP3A5 (cytochrome P450 family 3 subfamily A member 5)
- SLC12A2 (solute carrier family 12 member 2)
- EZR (ezrin)
- ACTN4 (actinin alpha 4)
- KRT18 (keratin 18)
- ATP1B1 (ATPase Na+/K+ transporting subunit beta 1)
- PLAUR (plasminogen activator, urokinase receptor)
- AHNAK (AHNAK nucleoprotein)
- ST3GAL1 (ST3 beta-galactoside alpha-2,3-sialyltransferase 1)
- MYH14 (myosin heavy chain 14)
- NECTIN2 (nectin cell adhesion molecule 2)
- SLC45A4 (solute carrier family 45 member 4)
- KRT8 (keratin 8)
- KRT20 (keratin 20)
- TMSB10 (thymosin beta 10)
- FRY (FRY microtubule binding protein)
- KLF3 (KLF transcription factor 3)
- DIAPH2 (diaphanous related formin 2)
- PTMA (prothymosin alpha)
- TJP1 (tight junction protein 1)
- GMDS (GDP-mannose 4,6-dehydratase)
- LDHA (lactate dehydrogenase A)
- WASF2 (WASP family member 2)
- PATJ (PATJ crumbs cell polarity complex component)
- ITPKC (inositol-trisphosphate 3-kinase C)
- B4GALT5 (beta-1,4-galactosyltransferase 5)
- SCD (stearoyl-CoA desaturase)
- NDRG1 (N-myc downstream regulated 1)
- MAML3 (mastermind like transcriptional coactivator 3)
- PGK1 (phosphoglycerate kinase 1)
- GCNT3 (glucosaminyl (N-acetyl) transferase 3, mucin type)
- ZBTB20 (zinc finger and BTB domain containing 20)
- LAMA4 (laminin subunit alpha 4)
- ITGA6 (integrin subunit alpha 6)
- ZMYND8 (zinc finger MYND-type containing 8)
- FTL (ferritin light chain)
- GFPT1 (glutamine--fructose-6-phosphate transaminase 1)
- NAALADL2 (N-acetylated alpha-linked acidic dipeptidase like 2)
- CCSER1 (coiled-coil serine rich protein 1)
- ABCC3 (ATP binding cassette subfamily C member 3)
- LRRFIP1 (LRR binding FLII interacting protein 1)
- TXNRD1 (thioredoxin reductase 1)
- ACACA (acetyl-CoA carboxylase alpha)
- LYZ (lysozyme)
- STK24 (serine/threonine kinase 24)
- TMEM123 (transmembrane protein 123)
- NIBAN2 (niban apoptosis regulator 2)
- FTH1 (ferritin heavy chain 1)
- RAD21 (RAD21 cohesin complex component)
- CD2AP (CD2 associated protein)
- LOC102724023 (glutamine amidotransferase class 1 domain containing 3B)
- NF1 (neurofibromin 1)
- RRBP1 (ribosome binding protein 1)
- SLC2A1 (solute carrier family 2 member 1)
- TBL1XR1 (TBL1X/Y related 1)
- ASAP2 (ArfGAP with SH3 domain, ankyrin repeat and PH domain 2)
- BAIAP2L1 (BAR/IMD domain containing adaptor protein 2 like 1)
- PTPN12 (protein tyrosine phosphatase non-receptor type 12)
- ATXN1 (ataxin 1)
- LAMB3 (laminin subunit beta 3)
- FAT1 (FAT atypical cadherin 1)
- FOXP1 (forkhead box P1)
- RHPN2 (rhophilin Rho GTPase binding protein 2)
- TMC5 (transmembrane channel like 5)
- HSPA5 (heat shock protein family A (Hsp70) member 5)
- TM4SF4 (transmembrane 4 L six family member 4)
- YWHAZ (tyrosine 3-monooxygenase/tryptophan 5-monooxygenase activation protein zeta)
- ST14 (ST14 transmembrane serine protease matriptase)
- KLF5 (KLF transcription factor 5)
- SNTB1 (syntrophin beta 1)
- SLC7A1 (solute carrier family 7 member 1)
- KRT19 (keratin 19)
- MYO1E (myosin IE)
- ASPH (aspartate beta-hydroxylase)
- FLNB (filamin B)
- S100A6 (S100 calcium binding protein A6)
- SEMA4B (semaphorin 4B)
- BCL2L1 (BCL2 like 1)
- KLF10 (KLF transcription factor 10)
- ANXA11 (annexin A11)
- JUP (junction plakoglobin)
- PTPRK (protein tyrosine phosphatase receptor type K)
- TRPS1 (transcriptional repressor GATA binding 1)
- ACTG1 (actin gamma 1)
- AKAP13 (A-kinase anchoring protein 13)
- WWC1 (WW and C2 domain containing 1)
- POF1B (POF1B actin binding protein)
- PITPNC1 (phosphatidylinositol transfer protein cytoplasmic 1)
- PYGB (glycogen phosphorylase B)
- MUC13 (mucin 13, cell surface associated)
- MAL2 (mal, T cell differentiation protein 2)
- PARP4 (poly(ADP-ribose) polymerase family member 4)
- DST (dystonin)
- ABLIM1 (actin binding LIM protein 1)
- DNM2 (dynamin 2)
- ID1 (inhibitor of DNA binding 1)
- EPS8 (EGFR pathway substrate 8, signaling adaptor)
